Docetaxel_Hs 766T
Homo sapiens, Harmonizome dataset Tahoe Therapeutics Tahoe 100M Perturbation Atlas

Docetaxel perturbation in Hs 766T cell line (Tahoe Therapeutics)

Set type: drug perturbation
Association: gene-drug perturbation associations by differential expression of gene following drug perturbation
Measurement: gene expression by RNA-seq

Increased expression (100):
HIVEP2, PDE4D, MBNL1, INTS6, MACF1, DOK5, BCAR3, SMAD3, NFAT5, AOPEP, FNDC3B, TBC1D8, ZSWIM6, PRELID2, MYOF, LAMA5, LMO7, PDLIM5, EFNA5, HMGA2, MYH9, ASPH, RERE, SEMA3C, SMYD3,
PLEC, GBE1, RAD51B, SLC5A3, ABTB2, FOXP1, MAML2, DST, PTK2, VCL, ATXN1, PICALM, IMMP2L, AKAP13, SH3PXD2A, MSN, CEMIP, RICTOR, ST3GAL6, SDCCAG8, KLF5, CTBP2, JAG1, BRIP1, SETBP1,
AGAP1, ACTN1, FRMD6, FMNL2, WWTR1, RALY, MEGF6, RNF217, TEAD1, CDK17, IRAK2, VPS13B, FLNA, DOCK4, PLS3, SLCO4A1, MEF2A, RABGAP1L, CMIP, ABL2, BARX2, HUWE1, HIVEP3, KCNMA1, ARHGAP21,
FAF1, ARHGAP24, AMOTL1, AGO2, SLC4A7, OGT, LPP, ZMIZ1, ARHGEF12, RASAL2, KDM4C, BCR, MED13L, EXOC4, GPRC5A, CDKN2A, LRP1B, TENM4, FER, EEF1A1, SULF2, KIAA1217, IQCJ-SCHIP1, HIVEP1, NECTIN1

Decreased expression (100):
TIMP3, B2M, CD55, GAPDH, PTMA, HSPA5, TMSB10, FLNB, TMSB4X, ENO1, LDHA, PGK1, TPT1, CLU, NDRG1, MT2A, RPS21, HSP90B1, NAMPT, RPS8, EMP1, SULF1, S100A10, HLA-B, PHLDB2,
IFITM3, RPS6, RPS3, CANX, LMNA, GOLGA4, RPLP1, ARL6IP1, RPL11, GNAS, FTL, KRT17, RPS13, IGF2, IFITM1, ATP1B1, RACK1, HM13, HLA-E, EZR, RPL12, PODXL, S100A6, YWHAB, CALU,
RPLP2, ALCAM, RPS12, RPS19, S100A11, ANXA2, RPL35A, PRRC2C, GARS1, RPS25, RPL37, RPL34, S100A9, EIF1, ABI3BP, SQLE, CD44, CALR, MORF4L2, ARPC2, RPL37A, RPLP0, RPS24, RPL26, AHNAK,
LMAN1, ZMYND8, NUCKS1, CAV1, YWHAZ, RPL31, SCD, H1-0, WASF2, CD9, ARPC5, EIF2S2, CAVIN1, HLA-A, RAI14, ARFGEF2, RPL19, RPS27A, SEC31A, FUT8, PKM, MINDY2, DSTN, IFI27, CALM2
